# Genes Down-Regulated In HD Grade 1 Markers In Human Caudate Nucleus (HG-U133B) GSE3790

Organism: Homo sapiens
Source: Enrichr library HDSigDB Human 2021
Set type: gene signatures collected for Huntington's disease research
Resource: https://www.hdinhd.org/

Genes (128):
- GABRA4 (gamma-aminobutyric acid type A receptor subunit alpha4)
- PPP1R1B (protein phosphatase 1 regulatory inhibitor subunit 1B)
- ADCY5 (adenylate cyclase 5)
- DLX6 (distal-less homeobox 6)
- PITPNM3 (PITPNM family member 3)
- KIFC2 (kinesin family member C2)
- KCNIP2 (potassium voltage-gated channel interacting protein 2)
- PRKCB (protein kinase C beta)
- ITFG1 (integrin alpha FG-GAP repeat containing 1)
- CPLX1 (complexin 1)
- BRWD1 (bromodomain and WD repeat domain containing 1)
- AKAP5 (A-kinase anchoring protein 5)
- STXBP5L (syntaxin binding protein 5L)
- PMEPA1 (prostate transmembrane protein, androgen induced 1)
- CAMK4 (calcium/calmodulin dependent protein kinase IV)
- METTL9 (methyltransferase 9, His-X-His N1(pi)-histidine)
- LRRC7 (leucine rich repeat containing 7)
- YPEL1 (yippee like 1)
- B3GNT2 (UDP-GlcNAc:betaGal beta-1,3-N-acetylglucosaminyltransferase 2)
- CNTNAP3 (contactin associated protein family member 3)
- ONECUT2 (one cut homeobox 2)
- NEGR1 (neuronal growth regulator 1)
- PCP4L1 (Purkinje cell protein 4 like 1)
- ARPC5L (actin related protein 2/3 complex subunit 5 like)
- BCL11B (BCL11 transcription factor B)
- CALN1 (calneuron 1)
- RASD2 (RASD family member 2)
- NGEF (neuronal guanine nucleotide exchange factor)
- RBFOX1 (RNA binding fox-1 homolog 1)
- PPP1R1A (protein phosphatase 1 regulatory inhibitor subunit 1A)
- SOWAHA (sosondowah ankyrin repeat domain family member A)
- LRRTM1 (leucine rich repeat transmembrane neuronal 1)
- LRATD1 (LRAT domain containing 1)
- JPH4 (junctophilin 4)
- LNX1 (ligand of numb-protein X 1)
- KLHL13 (kelch like family member 13)
- CCDC34 (coiled-coil domain containing 34)
- DPP6 (dipeptidyl peptidase like 6)
- EGR1 (early growth response 1)
- SLC35D3 (solute carrier family 35 member D3)
- MPC2 (mitochondrial pyruvate carrier 2)
- KRT222 (keratin 222)
- FOXP2 (forkhead box P2)
- FAR2 (fatty acyl-CoA reductase 2)
- NEDD4L (NEDD4 like E3 ubiquitin protein ligase)
- PDP1 (pyruvate dehydrogenase phosphatase catalytic subunit 1)
- MZT1 (mitotic spindle organizing protein 1)
- TMEM200B (transmembrane protein 200B)
- OSBPL8 (oxysterol binding protein like 8)
- SCN4B (sodium voltage-gated channel beta subunit 4)
- ARL5A (ARF like GTPase 5A)
- PCDH20 (protocadherin 20)
- KCNQ5 (potassium voltage-gated channel subfamily Q member 5)
- FGF14 (fibroblast growth factor 14)
- ELMOD1 (ELMO domain containing 1)
- DGKH (diacylglycerol kinase eta)
- ROBO2 (roundabout guidance receptor 2)
- UNC80 (unc-80 subunit of NALCN channel complex)
- GPR158 (G protein-coupled receptor 158)
- CPLX2 (complexin 2)
- PTPN5 (protein tyrosine phosphatase non-receptor type 5)
- EPHX4 (epoxide hydrolase 4)
- RBFOX3 (RNA binding fox-1 homolog 3)
- SUB1 (SUB1 regulator of transcription)
- KIAA1549L (KIAA1549 like)
- CNTNAP3C (contactin associated protein family member 3C)
- SLC32A1 (solute carrier family 32 member 1)
- HS6ST2 (heparan sulfate 6-O-sulfotransferase 2)
- GPR27 (G protein-coupled receptor 27)
- STRIP2 (striatin interacting protein 2)
- GRIA3 (glutamate ionotropic receptor AMPA type subunit 3)
- SH3RF2 (SH3 domain containing ring finger 2)
- CACNA1E (calcium voltage-gated channel subunit alpha1 E)
- KCNA1 (potassium voltage-gated channel subfamily A member 1)
- CTXN1 (cortexin 1)
- ST8SIA3 (ST8 alpha-N-acetyl-neuraminide alpha-2,8-sialyltransferase 3)
- PPP4R4 (protein phosphatase 4 regulatory subunit 4)
- ARL6 (ARF like GTPase 6)
- GABRB2 (gamma-aminobutyric acid type A receptor subunit beta2)
- NETO2 (neuropilin and tolloid like 2)
- REPS2 (RALBP1 associated Eps domain containing 2)
- CNTNAP3B (contactin associated protein family member 3B)
- FOXP1 (forkhead box P1)
- SORBS2 (sorbin and SH3 domain containing 2)
- KCTD1 (potassium channel tetramerization domain containing 1)
- CNKSR2 (connector enhancer of kinase suppressor of Ras 2)
- ZNF385B (zinc finger protein 385B)
- PKIA (cAMP-dependent protein kinase inhibitor alpha)
- JPH3 (junctophilin 3)
- FAM171B (family with sequence similarity 171 member B)
- DACH1 (dachshund family transcription factor 1)
- CARNMT1 (carnosine N-methyltransferase 1)
- GABRB3 (gamma-aminobutyric acid type A receptor subunit beta3)
- GUCY1A1 (guanylate cyclase 1 soluble subunit alpha 1)
- CACNB4 (calcium voltage-gated channel auxiliary subunit beta 4)
- FBXL16 (F-box and leucine rich repeat protein 16)
- SCN2B (sodium voltage-gated channel beta subunit 2)
- PRKAG2 (protein kinase AMP-activated non-catalytic subunit gamma 2)
- KIF5A (kinesin family member 5A)
- NBEA (neurobeachin)
- GRIN2A (glutamate ionotropic receptor NMDA type subunit 2A)
- EPHA7 (EPH receptor A7)
- B3GLCT (beta 3-glucosyltransferase)
- DOK6 (docking protein 6)
- ARHGAP20 (Rho GTPase activating protein 20)
- SYTL5 (synaptotagmin like 5)
- INPP4A (inositol polyphosphate-4-phosphatase type I A)
- VAT1L (vesicle amine transport 1 like)
- RGS7BP (regulator of G protein signaling 7 binding protein)
- CAMK1D (calcium/calmodulin dependent protein kinase ID)
- SCOC (short coiled-coil protein)
- RGS8 (regulator of G protein signaling 8)
- AFF3 (ALF transcription elongation factor 3)
- MACROD2 (mono-ADP ribosylhydrolase 2)
- CRACDL (CRACD like)
- RERG (RAS like estrogen regulated growth inhibitor)
- LRRN1 (leucine rich repeat neuronal 1)
- EIF4E3 (eukaryotic translation initiation factor 4E family member 3)
- TESPA1 (thymocyte expressed, positive selection associated 1)
- C1QTNF4 (C1q and TNF related 4)
- GPR155 (G protein-coupled receptor 155)
- ERICH3 (glutamate rich 3)
- MYO5A (myosin VA)
- NCEH1 (neutral cholesterol ester hydrolase 1)
- MAL2 (mal, T cell differentiation protein 2)
- SCN2A (sodium voltage-gated channel alpha subunit 2)
- SYNDIG1L (synapse differentiation inducing 1 like)
- SLC35F3 (solute carrier family 35 member F3)

Study: GSE3790
